Gene list: Ligustrazine_CHP-212
Species: Homo sapiens
Database: Harmonizome dataset Tahoe Therapeutics Tahoe 100M Perturbation Atlas
Description: Ligustrazine perturbation in CHP-212 cell line (Tahoe Therapeutics)
Set type: drug perturbation
Association: gene-drug perturbation associations by differential expression of gene following drug perturbation
Measurement: gene expression by RNA-seq

Increased expression (100):
DDX1, HELZ, FAM13A, HSP90AB1, UBR5, FNDC3B, SPTBN1, MEF2A, HNRNPU, CDH10, NAMPT, LPIN1, SEPTIN9, MAP3K1, HNRNPA2B1, GBE1, NDRG1, HSP90AA1, RBPJ, ZNF292, ZMIZ1, NUP58, WAC, SMAD3, HIVEP2,
RNF145, KDM3A, KMT2E, NRIP1, EGLN1, OGA, PCBP2, NPM1, ACSL3, UBA6, LUC7L3, HNRNPA1, ASPH, CNOT1, KIAA1217, CASC3, SET, MSI2, HNRNPA3, ESYT2, SH3RF1, XPO1, DTNA, NBAS, MLLT10,
ARRDC3, APP, PGK1, USP9X, TPR, TOP2B, FMNL2, TOP2A, HNRNPM, MED13L, VEGFA, KMT2C, PFKFB4, CCNY, P4HA1, FAM168A, EEF1A1, TNIP1, REV3L, SSBP2, KCTD3, ADARB1, PICALM, PPP2R2A, COG5,
ZNF148, DST, COPA, PTK2, INSIG2, AFDN, RBM33, HOOK2, MATR3, SLMAP, DYRK1A, TOP1, MNAT1, ADAM17, PTPN12, KIRREL1, KDM6A, EWSR1, KPNA2, USP3, RANBP9, ERO1A, LUC7L2, QKI, RNF150

Decreased expression (100):
- IGF2 (insulin like growth factor 2)
- GAPDH (glyceraldehyde-3-phosphate dehydrogenase)
- SYT1 (synaptotagmin 1)
- VCL (vinculin)
- VIM (vimentin)
- ACTG1 (actin gamma 1)
- PTMA (prothymosin alpha)
- RPS6 (ribosomal protein S6)
- TPST1 (tyrosylprotein sulfotransferase 1)
- LGR5 (leucine rich repeat containing G protein-coupled receptor 5)
- EIF1 (eukaryotic translation initiation factor 1)
- RPL19 (ribosomal protein L19)
- FMN1 (formin 1)
- RPL34 (ribosomal protein L34)
- TMSB10 (thymosin beta 10)
- TLE4 (TLE family member 4, transcriptional corepressor)
- RPLP1 (ribosomal protein lateral stalk subunit P1)
- BPTF (bromodomain PHD finger transcription factor)
- RPL35A (ribosomal protein L35a)
- RBMS3 (RNA binding motif single stranded interacting protein 3)
- RPL23 (ribosomal protein L23)
- NALF1 (NALCN channel auxiliary factor 1)
- ZBTB20 (zinc finger and BTB domain containing 20)
- RPS19 (ribosomal protein S19)
- LRFN5 (leucine rich repeat and fibronectin type III domain containing 5)
- GPC5 (glypican 5)
- ZNF804A (zinc finger protein 804A)
- CACNA2D1 (calcium voltage-gated channel auxiliary subunit alpha2delta 1)
- IER3 (immediate early response 3)
- COL4A5 (collagen type IV alpha 5 chain)
- GLCCI1 (glucocorticoid induced 1)
- EGR1 (early growth response 1)
- BCAS3 (BCAS3 microtubule associated cell migration factor)
- TCF7L2 (transcription factor 7 like 2)
- RPS24 (ribosomal protein S24)
- COL1A1 (collagen type I alpha 1 chain)
- TPM1 (tropomyosin 1)
- FTL (ferritin light chain)
- SIK2 (salt inducible kinase 2)
- LINGO2 (leucine rich repeat and Ig domain containing 2)
- PTPRD (protein tyrosine phosphatase receptor type D)
- RPS3 (ribosomal protein S3)
- RPL31 (ribosomal protein L31)
- RPL38 (ribosomal protein L38)
- RPL26 (ribosomal protein L26)
- ARID5B (AT-rich interaction domain 5B)
- NCAM2 (neural cell adhesion molecule 2)
- HSPA5 (heat shock protein family A (Hsp70) member 5)
- PLEKHA5 (pleckstrin homology domain containing A5)
- DCAF7 (DDB1 and CUL4 associated factor 7)
- RACK1 (receptor for activated C kinase 1)
- PDE3A (phosphodiesterase 3A)
- ZSWIM6 (zinc finger SWIM-type containing 6)
- FNDC3A (fibronectin type III domain containing 3A)
- PDZRN3 (PDZ domain containing ring finger 3)
- IFI16 (interferon gamma inducible protein 16)
- RPLP0 (ribosomal protein lateral stalk subunit P0)
- RPS29 (ribosomal protein S29)
- CD55 (CD55 molecule (Cromer blood group))
- PTPRK (protein tyrosine phosphatase receptor type K)
- RBMS1 (RNA binding motif single stranded interacting protein 1)
- GPATCH8 (G-patch domain containing 8)
- GNAS (GNAS complex locus)
- VMP1 (vacuole membrane protein 1)
- P4HB (prolyl 4-hydroxylase subunit beta)
- S100A6 (S100 calcium binding protein A6)
- SP100 (SP100 nuclear body protein)
- CACNB2 (calcium voltage-gated channel auxiliary subunit beta 2)
- TPT1 (tumor protein, translationally-controlled 1)
- EXT1 (exostosin glycosyltransferase 1)
- TMTC2 (transmembrane O-mannosyltransferase targeting cadherins 2)
- STAT3 (signal transducer and activator of transcription 3)
- RIGI (RNA sensor RIG-I)
- THBS1 (thrombospondin 1)
- PLPP1 (phospholipid phosphatase 1)
- RPL36 (ribosomal protein L36)
- STK38L (serine/threonine kinase 38 like)
- FRMD4A (FERM domain containing 4A)
- RPS14 (ribosomal protein S14)
- RPL9 (ribosomal protein L9)
- HAND2 (heart and neural crest derivatives expressed 2)
- NME2 (NME/NM23 nucleoside diphosphate kinase 2)
- TOMM20 (translocase of outer mitochondrial membrane 20)
- ATRNL1 (attractin like 1)
- RPS27 (ribosomal protein S27)
- NCOA7 (nuclear receptor coactivator 7)
- GREM2 (gremlin 2, DAN family BMP antagonist)
- MBD5 (methyl-CpG binding domain protein 5)
- RASSF8 (Ras association domain family member 8)
- LOC112694756 (uncharaterized LOC112694756)
- ADAMTS9 (ADAM metallopeptidase with thrombospondin type 1 motif 9)
- RPS11 (ribosomal protein S11)
- SLC38A2 (solute carrier family 38 member 2)
- ADAMTS1 (ADAM metallopeptidase with thrombospondin type 1 motif 1)
- PLAT (plasminogen activator, tissue type)
- HERC4 (HECT and RLD domain containing E3 ubiquitin protein ligase 4)
- RPS8 (ribosomal protein S8)
- RPL32 (ribosomal protein L32)
- RPS21 (ribosomal protein S21)
- RPL7A (ribosomal protein L7a)
